CRCGN008_HEPG2_24H:O03
Homo sapiens, Harmonizome dataset Carcinogenome Chemical Perturbation Carcinogenicity Signatures

geldanamycin 5.0 um perturbation at 24 h in HEPG2 (Carcinogenome)

Set type: small molecule perturbation
Association: gene-small molecule perturbation associations by differential expression of gene following small molecule perturbation
Measurement: gene expression by L1000 assay

Increased expression (1000):
UBE2L6, P4HA2, TIMP2, H2BC21, DUSP14, HSPB1, LOC122526780, CDK7, GRWD1, FBXO7, ABL1, FOXJ3, GNAI1, WDR7, BNIP3L, HSPA1A, MSRA, PRKCD, FRS2, DNM1L, SACM1L, BAG3, INPP4B, LOC124907782, ANO1,
H2BC12, ST3GAL5, CYTH1, FAM20B, PSMB8, BLCAP, LCN2, SLC35F5, ASB7, CGRRF1, GFOD1, BPHL, CLPX, TXNIP, FOXO4, ZKSCAN8, TAF13, GAN, ATP2C1, LGMN, TNIP1, SGCB, RCE1, MYO10, PSMD9,
MMAB, GABPA, HAPSTR1, MDM4, ZNF254, METTL16, STYK1, BCO1, HOXA2, MYO5A, CABP5, WASF3, HMG20B, BCL7B, AP4E1, TMCO1, PRKRIP1, ZNF675, NANOS3, SUV39H2, GPC1, DSTYK, PPM1A, RFX3, RALB,
PPP4R3B, HBP1, MYEF2, ZNG1A, DGKE, CYP7A1, P2RY10, ZBTB7C, DGKB, SPTLC2, CEP97, GDPD5, ATP11B, GPATCH2L, GPR85, UCP1, PDE12, PAK4, CREG1, TXNL4B, IL2, TERF2IP, CNOT8, PKD2L2, ABI1,
TMEM109, SCAI, IKZF2, ADAMTS8, CNTLN, POU1F1, RASAL2, KLRC3, USP6NL, TAPBP, TRAF6, MTCH1, STK10, MED24, ORC4, ABCC5, LRRTM4, TMEM156, CYSLTR1, KCNA4, TAPT1, SRC, CYTH3, ZNF214, MTRF1L,
ASIC2, CHRNB4, FOXD2, HDAC2, USH2A, ETV3, SEMA3D, TLK2, PLA2G2F, VAV3, IFNA2, IL1B, ZMYM5, MMP26, NOX3, CD59, ZNF749, ZFP69B, GSTZ1, ZNF227, ZNF362, DNAJC28, CDKL1, ZNF394, TM9SF2,
HMGCS1, CNTNAP3B, CHERP, CLXN, AREL1, PURG, TRIM49D2, BEST2, ETV1, GABRA5, B3GALT2, QSER1, GABRA3, SLC35A1, EPN3, ZBTB33, CUL2, MCHR1, UFC1, MLNR, ZBTB39, CYP2A13, ZNF780B, FUT1, TAS2R7,
EED, FOXL1, IL17F, SYTL3, SPAG7, PPARG, WDR47, ADPRM, BCL2L11, AKAP5, TRPC3, OSBP, CASC3, GPATCH8, FZD7, ACKR5, SLITRK2, CCNK, H2BC17, FAM204A, KIAA0408, STIMATE, TXLNG, TLR3, KNL1,
SNW1, HRK, ANKS1B, MMP2, KHDRBS2, TEX12, ZNF225, PIK3CA, SMAD5, COL4A6, GTPBP8, SYN3, NR3C1, NDUFAF5, H1-5, ATXN3, SESN1, USP3, PHAF1, VIPAS39, KRTAP9-9, C6orf89, GOLT1B, FBXO22, TBC1D22B,
ADCYAP1R1, FEZF2, MRPL44, IGF2R, HMGCR, CPLX2, ST8SIA2, MED25, MCF2L2, KCTD5, CUX2, CTNND1, CYP2F1, SYPL1, SETD2, MYLIP, TNFSF18, CASS4, GPR162, ZNF132, FAM135A, TBC1D15, NCOA3, CCDC186, STAT5B,
OR2W1, CFAP43, ATG2B, DEF8, CCDC69, ZNF391, TRIM49B, AMELX, B3GALT5, USP7, PPIAL4H, CDK17, ZNF234, CLDN14, NSDHL, ZNF674, IMPG1, CNTN5, P4HTM, TLL1, DNAI4, WDR48, SIGLEC1, ATP1B1, FOXB1,
IGHMBP2, ATG5, FGF12, SPIN2A, SKP1, GABRG3, CCDC144A, H2BC14, FOXD3, CASP2, GOLGA6B, GNRH1, RPS6KB1, INSL5, CCDC121, TMLHE, TBR1, FASTKD5, ZNF493, CFAP68, NRXN3, NEUROG3, KLHL7, POLR1F, DRD1,
IMPG2, ZNF460, FPR3, ACOXL, PLA2R1, NEU2, RNF19A, IST1, TRAPPC6A, OGA, SRD5A2, SNIP1, ZNF549, NUCB2, NDUFA5, PHF14, OSGIN1, MLEC, FGF8, CFLAR, TMEM212, CDC14A, FBXO11, INVS, MNS1,
NCK1, LHB, CYCS, R3HCC1L, PBOV1, FBXL7, KCNN2, ATG14, ZNF471, FABP2, NPHP1, SIX2, CD160, H2BC3, PAQR5, CBLL1, TAS2R9, RPE65, IFNA6, CNKSR2, KCNH1, BTNL2, ILRUN, SPATA17, PTTG2,
MPPED2, ZNF350, PLA2G15, PHLPP1, PDHX, MED6, PLEKHA2, IFNA8, GLOD4, VHL, TWSG1, SPACA1, HOXB3, NMT2, ZNF157, GH2, GLRA3, KRTAP1-3, CENPQ, DDHD2, DNAH6, PDE6C, OR2J2, WDR33, PRUNE1,
IFT74, KAT6A, RAPGEF2, KLHL20, ABHD4, OR7C1, RGS20, PPEF2, AHDC1, TRPM1, BMP3, MS4A2, ZSCAN2, KCNB1, AMBRA1, ADAMTS20, SPOCK3, PIK3C2B, FETUB, CAPN9, SCARB1, PTMS, ADGB, RAVER2, YME1L1,
OXCT1, WIPF2, SLC5A7, ALOXE3, SPTLC3, ZCCHC10, ZNF286A, ZNF407, ARID4B, ZXDB, TIMM22, RLF, ADAMTSL4, SEC14L4, ATP6V1D, FCGR2B, UGT2A1, TM9SF3, B3GALT1, AP1G1, GNRHR, RAD21L1, SACK1E, FSHB, CYSLTR2,
PCLO, GHR, HUNK, TNFRSF11A, LBX1, RFPL1, NT5DC3, RAG2, P2RX2, ARL4D, SKAP1, MROH9, THAP9, RALGDS, SCRN3, TLX3, GRIA1, SIX3, IL26, COQ8B, DRC8, CRKL, PARP1, CDK3, KCNV2,
MAP3K13, SSTR2, CYP2A6, DDB1, VPS37C, C5AR2, DOT1L, DNAI2, H4C7, PYGO1, SBNO1, RYR2, MBTD1, ATXN3L, PI3, RAMP2, SEMA6C, ANKRD44, HSPA1B, TAB1, ACTR8, ZNF480, VPS11, KTN1, CNGA1,
UQCRC2, PPARGC1B, BSN, NDEL1, MEAK7, RANBP10, FKRP, NPVF, UBE2G1, STX17, TBC1D10C, MSH4, JUP, DRD3, ZMYM6, MAGEB3, PDE6H, CNPY3, EFCAB14, ATG16L1, FRMPD4, PTPN21, GPR50, ARHGAP24, YPEL5,
ARMCX4, LBR, TRMT9B, NIPAL3, MSTN, MYCT1, GNAI3, MBTPS1, ZNF585B, OR2B2, DOCK10, RINT1, IL15, IFNAR1, AFF4, GRM7, ANO3, DERL1, LPA, OBP2B, TNRC6B, ULK1, LOC128966601, RNGTT, POU6F2,
KIF24, PPP1R13B, HSF2, FN3K, LPAR4, PAPOLB, HRH4, GCM2, ADRA1B, CCNJL, CYTH2, KRT6A, IL3, LIMS2, TEP1, AVPR1A, SEC14L1, CRYBA1, ZBTB3, THNSL1, SMG1, KLRC1, FASLG, TMOD2, RAB27B,
ZIC4, TPPP, IFT46, CIRSR, MKRN1, LOC100996750, GSC2, HLX, PCDHA6, MTSS2, XCR1, VN1R1, LCOR, AHNAK, RAD21, CBLIF, CD22, PRP4K, TLL2, ISCA1, NRDE2, SDK2, UNC119B, RAB30, SLCO1C1,
AOC2, ZNF322, SPO11, STAB2, CACNA2D1, LRRTM2, CABP2, SENP7, GLRA1, CYTIP, IFNA5, TAF1, EXO5, BCAP31, OR11A1, GEMIN7, SRCAP, PLP1, TRIM11, GJD3, HNF4G, BNIP3, PZP, CDK19, RUNX3,
KLHL26, IL9, DLL3, KRT9, TACR1, CRYBB1, ELK4, CCDC106, GPR18, SP100, CYP2A7, CWC25, USP46, SPRYD7, TIGD6, ATP4B, CACNA1C, VPS50, ASH1L, ZFX, PRMT8, SP2, YOD1, PDE4D, OR2F2,
COTL1, GCC1, PRKN, PBXIP1, ZNF235, EXOC6B, ZNF80, MAPRE2, KAT6B, GLB1L2, OPN1SW, HCRTR1, LYPD3, IFRD1, RNF103-CHMP3, SLC25A30, BBS9, TMEM50A, TREM2, RNF10, TAF7L, AGBL3, MGAT4C, TLE4, IKZF1,
NRXN1, BTN3A1, CDC40, PTPRS, LGALS9C, ADCY2, CALCRL, PCBD1, UEVLD, RMC1, ZDHHC7, PLEKHO2, PRKAB2, TP53BP2, EFNA2, SCN11A, BAD, CRTAM, RPRM, GNB5, H2AC25, SSTR1, DHX35, ZNF81, POLR1A,
ASIC1, TMEM209, CMKLR1, TRPC5, FAM13C, BSG, CBX8, HTR1D, STK17B, MRPS18C, ACAD10, PCDHGA11, GRM5, ABHD17B, ADGRD2, RAB11FIP1, DGKI, AIPL1, OR3A2, SMAD4, FOXN1, CIAO3, TMOD3, BRSK2, ZNF646,
GPR15, AHSA1, GPR45, CDKL3, SPICE1, SLIT2, SHB, PLP2, MMP25, LIN7B, LDAF1, IKZF5, KIAA0513, KLRC4, BMPR2, MYH15, NUDT9, TEF, RNF115, PTPRB, TRHDE, LRP12, ZNF154, CHRFAM7A, ADRA1A,
PPP4R3A, SMARCD2, TBX5, NHERF2, IFT54, RNF2, GRID1, CRIPT, FSHR, ARMC9, PRDM1, PREX2, C1QB, KCNN3, PRSS23, OTULINL, KCNK13, STMN3, VENTX, DMPK, CLEC4M, BLZF1, RSPH14, ATP1B2, DAZAP2,
RAD51B, SCN2B, LINC02854, PRKCE, ADCY10, BTC, OR1G1, PSG2, TIE1, TSC22D3, RALGPS2, MAGEC1, KLHL24, CLDN8, RNASEL, SDCBP, CYLD, PRKAA1, POU2F1, F2RL2, BCHE, WNT1, MTMR7, MAGEB1, CNPY3-GNMT,
NOTCH1, ARK2N, SLC2A4, XIAP, PDE2A, FOXE3, ULBP1, KRTAP2-3, RBMS2, OR2J3, PPARD, GPR88, PAFAH1B1, ZNF37A, EYA3, SLC39A9, F11R, LMTK2, DYNC1LI2, TRIM56, NTN1, ZKSCAN4, USP12, CSH2, ZNF780A,
NR1H2, MAX, PDLIM1, PLCH1, ARPP21, EFHC2, ZNF550, CELF3, TOMM22, DAAM2, MAGEC3, ZNF16, OSER1, UPK1A, KDELR2, ZFYVE9, CLCA4, NBR1, EYA1, CSF1R, CMC2, MACO1, KPNA5, GADD45G, TAAR5,
AANAT, ASCL2, LRAT, ITGA8, JPH2, DUSP21, PSG3, ZNF180, CDY1, LMOD1, SOX14, PSEN2, UBR2, PITX3, CD46, MICAL3, PHACTR1, CAVIN1, PPARA, ANO10, CDKAL1, SLC31A1, FUT9, INHBC, EXOG,
KLHL1, KLHL18, GTPBP10, DCAF16, CD226, NTSR2, GNGT1, SYF2, DENND2B, KCNH6, ZFP2, RRAGB, LIFR, KITLG, ST7L, ERMAP, SIRT4, OR3A1, ZBP1, OTUD7B, DNAJB6, HNRNPUL2, IQSEC2, FAM76A, ZBBX,
CYP20A1, PLCH2, H2BC15, RNMT, MYZAP, IL7R, RERE, MAGEA8, EIF5A2, CAVIN2, UNC13A, FMNL3, SPRING1, LIPF, RTN3, SNCAIP, CHRNA6, CORO1A, ZNF345, ADRB1, TOPORS, STS, CYP11B1, CHN1, PCDH7,
SLC8A2, ADAM18, GAS6, WASL, CNGB3, PCDHGA9, SEC14L3, POU3F4, CDH9, TAS2R4, UBE2L3, NEUROD4, WAC, IL21R, TAS2R8, ZNF221, PGAP3, TLR1, SORCS3, GNA13, NEUROG2, MSH3, ZNF136, ASCL1, ORC5,
KCNE1, IL4, SOX18, EPB41L4A, PTPN1, POLR2J3, DUOX1, CDPF1, FAABTP, ZBTB1, ZNF557, HCN4, NME8, SSX1, ZNF208, BBX, CWH43, CMTR1, MYO15A, RXFP3, PKIG, GNPTAB, WNT7B, GIT2, PRH1-TAS2R14,
OR7E24, PHF13, GPR143, TFAP2A, ASIC3, LIMD1, GTF2IRD2B, ADAM28, PCDH11X, CENPI, SMIM8, NAALAD2, PINLYP, MAP1LC3B, RPUSD2, WT1, PGAP4, DLGAP1, SIX6, ANO2, AGER, GPR25, DIO2, SGCD, ADORA3,
SMIM40, SNRNP35, MITF, SLC2A11, MUC4, MXD4, EXT1, HSD17B6, KCNV1, ARHGAP26, GUCA2B, MAGIX, SNTG1, DNAI1, PLEKHH3, MFSD6, BTBD7, RGPD1, COA1, ZNF442, MSR1, GM2A, CTLA4, NOSIP, AK5

Decreased expression (696):
ZDHHC6, GDF15, STUB1, CNDP2, PPP2R3C, GALE, CDK4, SLC2A6, CDC20, SLC5A6, C2CD5, PLS1, ANKRD10, MRPL12, POLR2I, MELK, MRPS16, ISOC1, SCAND1, DUSP6, ASCC3, DDB2, RUVBL1, IER3, ABCB6,
AGL, TIMM9, TUBB6, AURKB, PSMG1, AMDHD2, CETN3, HMGA2, CHMP4B, NFKBIA, NLRP2B, INTS3, RPIA, LSM6, SKIC2, PSRC1, ACOD1, TSPAN4, DSG2, TLCD3A, ELAC2, PAFAH1B3, ETFB, SUV39H1, NIT1,
MYBL2, TXLNA, ENOPH1, PCK2, ADO, TRIB1, UBE3C, RSU1, PYCR1, TCERG1, CD320, CDK1, STAMBP, DPH2, MYC, CHMP6, RPP38, ARID5B, DNAJA3, ACAA1, GNPDA1, KHDC4, IDE, RXYLT1, PREB,
SLC37A4, FABP5, HEATR1, LCMT2, NDUFAF3, ITGAE, DHX29, HADH, PMS1, IFRD2, DUS1L, ARFIP2, GNAS, CCNA2, MTG1, PAGR1, CCDC90B, EGF, ITFG1, UBE2A, SLC25A13, PCNA, POLR3K, CCNB2, CCDC86,
STK25, NUP85, ARHGAP1, PIK3R4, XPNPEP1, SERPINE1, SRMS, MYLK, ACY1, TSEN2, OXLD1, ASF1B, MSH5, RPA3, SLC35F2, COG4, TIMM8B, FPGS, ERO1A, SEH1L, ICAM1, CPNE3, ATIC, RPS27L, ZNF302,
FAM216A, KIF14, ZNF593, ORMDL2, RFC2, RAP1GAP, PUS1, ZMIZ1, DECR1, DAZAP1, MANSC1, CAPNS1, AIMP2, PPY, SLC50A1, POLE2, RBM15B, TMEM147, MAPK13, ATRAID, GFUS, TOR1A, CENPX, GEMIN6, CARHSP1,
CCP110, ZNF146, WDR43, EBNA1BP2, AK6, TDP1, SCCPDH, NOP2, EAPP, POLD4, UQCRQ, SYNE2, PAM16, IPO4, OIP5, GINS1, RMI1, SPDL1, MCM10, CTPS1, ASPM, MYL6B, MPV17, CENPE, EIF2B4,
NHP2, CDCA8, PCYT2, HAT1, APOB, PSMD10, TFDP1, GSTM2, EXOSC8, SRP54, NIPSNAP1, TRIP13, STX4, SOAT2, CDC45, RMDN1, ITGB1BP1, GAA, TUBG1, CBR1, DFFA, UGDH, NCAPG2, GPS1, PAQR4,
EZH2, ALG5, DCK, MGP, SERPINB1, CASP8AP2, APOH, COA4, RWDD2B, PEX10, EGR1, GYG1, SLC1A4, FOXM1, RPL26L1, MRPL23, ADI1, SLC35B1, ASL, ATP6V0B, TEDC2, AGAP4, TIMM10, ALG6, MAT2A,
DDX56, PES1, ABCE1, ZNF692, METTL22, DHRS7, THYN1, CDKN1B, IBTK, SLC39A4, MSRB1, MTCH2, MRPL17, PAX6, TOP2A, B3GAT3, BARD1, POLR3E, FIBP, MLST8, RRP12, MTERF3, GMPPB, ZBTB35, BAZ1A,
CAPN15, AXIN1, SUPT20H, SPG11, GLRX, PPIP5K2, SMARCAL1, PLEKHJ1, SRSF7, SURF2, MYCBP, GEMIN2, WDR12, TCTN3, TSPAN8, CYREN, ASPSCR1, ARHGAP5, DGKD, MCTS1, MUS81, DHRS4, SPOUT1, ZW10, NAP1L4,
HERPUD1, CAPRIN2, HYOU1, FASTKD3, HEBP1, CBR4, NDUFB1, TIMM13, MTO1, BLM, FANCI, GAMT, PYGL, CERS1, PITPNM1, CUTC, SLC20A1, GLB1L, KIF13B, CDC7, SQSTM1, LRRC20, EEF1E1, PDCD11, AKR7A2,
POLA2, HOOK2, GCHFR, MRPL3, TAF9, AK8, NPLOC4, LYZ, ZWINT, CCNH, BAX, EMC9, HYI, AHSG, SLC25A10, DCTPP1, G0S2, CEBPA, ICAM3, SLC25A2, URM1, FKBP3, PCMT1, SEC23A, FARSA,
SERPINA1, NOLC1, TBP, TP53BP1, NUP62, SRRD, IFI30, LAMTOR2, GALNT15, ARMCX6, GPX4, PSMA6, PGAP6, ENOSF1, PA2G4, STT3A, TCTN1, A1CF, ARPC5, MORC2, NCAPH, RFC4, FTSJ1, SNRNP25, KEAP1,
ZDHHC24, DECR2, CCNE1, ITPA, CEMIP2, HIRIP3, NDUFC1, CUEDC2, APEH, RAB5IF, RAP1GAP2, DNA2, PIGF, AKAP11, SENP6, TBC1D10B, FAIM, NUP42, PDF, BOLA2B, DPP8, TRAPPC12, NKX2-2, BCKDK, RNF126,
PLS3, ACOX1, XPC, ARMC1, PPP3CB, ZHX2, NFU1, TMEM208, DCPH1, TBCB, PMM2, SLC35H1, PHF11, AARS1, ZNF783, TRAPPC4, JPT2, CDCA3, CCNB1, ECH1, MRPL57, THTPA, RPRD1A, HDAC6, UROS,
WDR18, USP11, FABP1, POLA1, FAM174C, S100A13, UGT2B28, WDR77, SSBP1, PHC2, TTI1, PSME2, MDN1, TELO2, C1RL, NINJ2, ARMCX5, PFKP, BRD7, TALDO1, MRPL30, COL1A2, GPX7, SLC2A8, DVL1,
ACVR1, ZNF83, DPP4, NARS2, PFAS, EEF2KMT, RHOB, MYG1, RNF128, ANXA5, YARS1, DHFR, ABCC2, MORC4, MRTO4, TROAP, COA3, AAR2, FOSL1, FRZB, NSMCE4A, POLR1G, JPT1, DDX46, GOLGA3,
FANCG, BRMS1L, APOA1, ADSS2, ZNF239, GTF3A, PLGRKT, NXT1, LSM5, PIGP, OXA1L, DENND5A, GATM, UBA1, ANAPC1, EIF2B1, GTPBP3, ICAM2, ATP5PD, PLSCR1, RSAD1, DENND10, ARPC4-TTLL3, LIF, CHODL,
MAPK9, APOC3, MAK16, FOXK2, BBS1, NCLN, ENDOG, APOA2, TSNAX, APEX2, RBM42, SLC67A1, MINDY1, TOMM6, NDUFS6, FGFR4, SAC3D1, DNAJC13, CDKN3, CYBA, AKAP8, PER3, TMCC1, MYL9, HPD,
CERK, ENTPD6, TSR3, ITM2A, LOC128031832, CKLF-CMTM1, USF2, BUB1B, ZNF232, GNG5, TIMCC, CNPY2, CBX5, TP53I3, MCUB, GTF2E1, VPS28, UQCR11, ANTKMT, TXNDC9, PRR7, ASAP2, ATAD2, RRP9, PPP2R3B,
PEPD, AGMAT, HPN, RUVBL2, SERPINI1, CNOT9, NDUFS7, TBL3, RPLP2, PRKDC, ABHD6, MAD2L1, PHLDA2, FAAP100, ENTR1, TIMM17B, CTDSP1, ZBTB24, MCM5, LSM7, SLC25A46, CCNL2, ABAT, KRCC1, NUP88,
PYROXD1, IL13RA2, SNRPG, CEP192, SACS, TFB1M, CEP170, SETD5, SLC25A32, ARMCX3, RIOX2, UBE2E3, TMEM35B, TRIM27, FNDC3B, MTHFD1, VPS35, INTS6, DOK5, C5, TRAPPC8, PLIN3, MRPS33, MCM3, TM2D3,
KIFBP, SERPINA2, NUP43, BABAM2, PNO1, SLC38A10, PCBP3, COQ4, NTM, MED13, CNMD, UBA2, LBHD1, MSTO1, MXRA8, NFATC2IP, FCN1, ZNF638, BIRC5, NDN, CYBC1, MTX1, LUM, POLR2G, DNASE1L1,
CIAPIN1, AZGP1, ATP5MC1, TMEM165, PRR3, PECR, PDE1A, NOP10, KCNA5, SHTN1, PYCR3, PRRX2, TPX2, GALNT2, SPRY4, WASHC3, CISD1, NDUFA3, MT1F, ARSA, PUS7, CHEK2, SIGMAR1, PPRC1, DERA,
U2SURP, PSMD2, CRYZ, MFAP1, ABHD3, PILRB, S100PBP, SUCLA2, SLC9B2, ABLIM1, SNUPN, BCS1L, TOM1L1, NUTF2, CSTF3, TOPBP1, GSTM4, SLC25A22, MEA1, NDUFA7, HMOX2, ELOVL1, DYNLL1, POLR2L, NUP93,
DSN1, SPTAN1, FGL1, BCCIP, LYPLA2, NDUFB4, RPL36, RBBP8, NPM3, THAP11, SH3D19, NELFE, PARN, SLC25A11, COMMD8, PSENEN, TM4SF1, WSB2, LMCD1, ADAMTS1, GMIP, KIF4A, LOC102724560, SPINK2, CDK2,
NT5E, CHAF1A, PHF7, SLC35G2, CDR2L, NOC3L, MTREX, RYR1, ARHGDIA, POLR2E, TACC3, RPP25, LBP, HSPA14, SLIRP, NPIPB5, NADK, ECM2, VCAN, PNPO, CLIP3
